# LJP005 MDAMB231 3H-buparlisib-10

Organism: Homo sapiens
Source: Enrichr library LINCS L1000 Chem Pert
Set type: genes differentially expressed after treatment with a drug or compound
Resource: https://clue.io/

Up-regulated or higher (40):
- CDC45 (cell division cycle 45)
- CXADR (CXADR cell adhesion molecule)
- TGFBI (transforming growth factor beta induced)
- MAMLD1 (mastermind like domain containing 1)
- AMIGO2 (adhesion molecule with Ig like domain 2)
- DUSP1 (dual specificity phosphatase 1)
- KRT14 (keratin 14)
- CDKN1A (cyclin dependent kinase inhibitor 1A)
- MT1X (metallothionein 1X)
- SEMA3C (semaphorin 3C)
- APBB2 (amyloid beta precursor protein binding family B member 2)
- TAGLN (transgelin)
- DSP (desmoplakin)
- NFKBIA (NFKB inhibitor alpha)
- MAOB (monoamine oxidase B)
- ARID5B (AT-rich interaction domain 5B)
- ITGAV (integrin subunit alpha V)
- IGL (immunoglobulin lambda locus)
- TPM2 (tropomyosin 2)
- IGHD (immunoglobulin heavy constant delta)
- SLC35A3 (solute carrier family 35 member A3)
- MYH11 (myosin heavy chain 11)
- NR3C1 (nuclear receptor subfamily 3 group C member 1)
- RAB31 (RAB31, member RAS oncogene family)
- PDGFC (platelet derived growth factor C)
- SH3BP4 (SH3 domain binding protein 4)
- CALD1 (caldesmon 1)
- CHEK1 (checkpoint kinase 1)
- ZIC1 (Zic family zinc finger 1)
- IGKC (immunoglobulin kappa constant)
- CBLB (Cbl proto-oncogene B)
- DAPK1 (death associated protein kinase 1)
- ACTA2 (actin alpha 2, smooth muscle)
- CSRP1 (cysteine and glycine rich protein 1)
- WDR7 (WD repeat domain 7)
- MTSS1 (MTSS I-BAR domain containing 1)
- ZNF331 (zinc finger protein 331)
- FOXO3 (forkhead box O3)
- REG3A (regenerating family member 3 alpha)
- RALA (RAS like proto-oncogene A)

Down-regulated or lower (30):
- CDC25A (cell division cycle 25A)
- TACSTD2 (tumor associated calcium signal transducer 2)
- PLTP (phospholipid transfer protein)
- EIF5A (eukaryotic translation initiation factor 5A)
- SPINK2 (serine peptidase inhibitor Kazal type 2)
- IKZF1 (IKAROS family zinc finger 1)
- PRKAR2B (protein kinase cAMP-dependent type II regulatory subunit beta)
- XIST (X inactive specific transcript)
- CDC42 (cell division cycle 42)
- AQP1 (aquaporin 1 (Colton blood group))
- RASA1 (RAS p21 protein activator 1)
- CEACAM6 (CEA cell adhesion molecule 6)
- CLU (clusterin)
- RNF167 (ring finger protein 167)
- SUB1 (SUB1 regulator of transcription)
- LGALS3BP (galectin 3 binding protein)
- DUSP5 (dual specificity phosphatase 5)
- IGF2BP3 (insulin like growth factor 2 mRNA binding protein 3)
- DEFA4 (defensin alpha 4)
- LTF (lactotransferrin)
- CES1 (carboxylesterase 1)
- MTERF3 (mitochondrial transcription termination factor 3)
- PTPRO (protein tyrosine phosphatase receptor type O)
- PSRC1 (proline and serine rich coiled-coil 1)
- FPGS (folylpolyglutamate synthase)
- G6PD (glucose-6-phosphate dehydrogenase)
- TPM4 (tropomyosin 4)
- CPVL (carboxypeptidase vitellogenic like)
- FOSL1 (FOS like 1, AP-1 transcription factor subunit)
- C2CD2L (C2CD2 like)
